Gene set: LJP009 A375 24H-PF 573228-10
Species: Homo sapiens
Database: Enrichr library LINCS L1000 Chem Pert
Set type: genes differentially expressed after treatment with a drug or compound
Resource: https://clue.io/

Up-regulated or higher (46):
- CCNG2 (cyclin G2)
- CRISP3 (cysteine rich secretory protein 3)
- CDKN1A (cyclin dependent kinase inhibitor 1A)
- H1-2 (H1.2 linker histone, cluster member)
- GREM1 (gremlin 1, DAN family BMP antagonist)
- SERPINB9 (serpin family B member 9)
- TMT1A (thiol methyltransferase 1A)
- ZMAT3 (zinc finger matrin-type 3)
- COL11A1 (collagen type XI alpha 1 chain)
- LOX (lysyl oxidase)
- S100P (S100 calcium binding protein P)
- CCNG1 (cyclin G1)
- ALDOA (aldolase, fructose-bisphosphate A)
- RNASE1 (ribonuclease A family member 1, pancreatic)
- TSPAN6 (tetraspanin 6)
- RPS4Y1 (ribosomal protein S4 Y-linked 1)
- CYFIP2 (cytoplasmic FMR1 interacting protein 2)
- DNAJC6 (DnaJ heat shock protein family (Hsp40) member C6)
- H2BC5 (H2B clustered histone 5)
- NUPR1 (nuclear protein 1, transcriptional regulator)
- H2BC12L (H2B clustered histone 12 like)
- TIPARP (TCDD inducible poly(ADP-ribose) polymerase)
- H2BC12 (H2B clustered histone 12)
- MYO6 (myosin VI)
- CDKN2C (cyclin dependent kinase inhibitor 2C)
- ADD3 (adducin 3)
- CFB (complement factor B)
- RETREG1 (reticulophagy regulator 1)
- LIMCH1 (LIM and calponin homology domains 1)
- ACKR3 (atypical chemokine receptor 3)
- ST6GALNAC5 (ST6 N-acetylgalactosaminide alpha-2,6-sialyltransferase 5)
- FKBP1B (FKBP prolyl isomerase 1B)
- GPX1 (glutathione peroxidase 1)
- CCN5 (cellular communication network factor 5)
- MXRA5 (matrix remodeling associated 5)
- CXADR (CXADR cell adhesion molecule)
- SOCS2 (suppressor of cytokine signaling 2)
- VAT1 (vesicle amine transport 1)
- H2AC6 (H2A clustered histone 6)
- PRAF2 (PRA1 domain family member 2)
- DDB2 (damage specific DNA binding protein 2)
- SRSF11 (serine and arginine rich splicing factor 11)
- SOX9 (SRY-box transcription factor 9)
- GDF15 (growth differentiation factor 15)
- ADIRF (adipogenesis regulatory factor)
- TRIM22 (tripartite motif containing 22)

Down-regulated or lower (49):
AQP3, AUTS2, C7, CA12, CCNA2, CDC20, CDC42, COL6A1, COL6A2, COL6A3, DPYSL3, DUSP2, EGR1, ENPP2, FABP5, FKBP11, FUS, GINS2, GRWD1, IGHM, IGL, LEF1, LTB, MAGEA3, MAGEA6,
MELK, MICAL2, P3H2, PAICS, PFKP, PLK1, PLN, POLE2, PRAME, RAD23B, RBP1, RCC1, RPL37A, RPS11, S100A8, S100A9, SERPINA1, SFRP1, SLC16A3, SLPI, STMN1, TFPI2, UBE2C, VDAC1
